# LJP005 A375 24H-XMD16-144-0.37

Organism: Homo sapiens
Source: Enrichr library LINCS L1000 Chem Pert
Set type: genes differentially expressed after treatment with a drug or compound
Resource: https://clue.io/

Up-regulated or higher (79):
PALLD PLEKHM1 CX3CR1 DDB2 PEG10 JUNB DHRS2 PTGDS CDKN1A SYT1 C2CD2 AGR2 GADD45A GPX2 NOTCH1 H3C10 INPP5D TESC MMP7 BTG2 H2BC4 GSS ASS1 PEG3 TYROBP
GATA2 CHRDL1 RPS27L H1-2 AZGP1 FHL2 H2BC6 RNF103 PRUNE2 IFI6 H2BC5 GPM6B H2BC12 S100P PCDH9 HSPA1A TRD H2BC7 DDX52 TFF1 LCN2 NTRK2 FDXR H2BC9 ITGA6
TRDV3 CALM1 FRZB IFIT1 RAP2A H2AC6 SNAP25 MX1 USP18 ATP1A2 FAS MED1 GSN ITM2C CEMIP ZMAT3 H4C8 BAX TRIM22 IFI44L H2BC12L PLCB4 TNFRSF10B AK1 PHLDA3
TGFBR3 SESN1 PLS1 LPAR6

Down-regulated or lower (52):
- ACOT9 (acyl-CoA thioesterase 9)
- ALDH1A1 (aldehyde dehydrogenase 1 family member A1)
- APOD (apolipoprotein D)
- ARHGDIA (Rho GDP dissociation inhibitor alpha)
- CALR (calreticulin)
- CD27 (CD27 molecule)
- CDC42 (cell division cycle 42)
- COL4A2 (collagen type IV alpha 2 chain)
- COL5A1 (collagen type V alpha 1 chain)
- COL6A1 (collagen type VI alpha 1 chain)
- COL6A2 (collagen type VI alpha 2 chain)
- DEFB1 (defensin beta 1)
- DENND2D (DENN domain containing 2D)
- EDNRB (endothelin receptor type B)
- EFHD1 (EF-hand domain family member D1)
- EIF2S3 (eukaryotic translation initiation factor 2 subunit gamma)
- EIF3L (eukaryotic translation initiation factor 3 subunit L)
- FASN (fatty acid synthase)
- FXYD2 (FXYD domain containing ion transport regulator 2)
- GINS2 (GINS complex subunit 2)
- GPC3 (glypican 3)
- GSTA1 (glutathione S-transferase alpha 1)
- GULP1 (GULP PTB domain containing engulfment adaptor 1)
- HES1 (hes family bHLH transcription factor 1)
- JADE2 (jade family PHD finger 2)
- LRRC15 (leucine rich repeat containing 15)
- MALL (mal, T cell differentiation protein like)
- MCM5 (minichromosome maintenance complex component 5)
- MCM6 (minichromosome maintenance complex component 6)
- MRPS16 (mitochondrial ribosomal protein S16)
- MYBL2 (MYB proto-oncogene like 2)
- NES (nestin)
- NOP53 (NOP53 ribosome biogenesis factor)
- PCOLCE (procollagen C-endopeptidase enhancer)
- PDGFD (platelet derived growth factor D)
- PFN2 (profilin 2)
- POLE2 (DNA polymerase epsilon 2, accessory subunit)
- PXDN (peroxidasin)
- RGCC (regulator of cell cycle)
- RGS5 (regulator of G protein signaling 5)
- RPS5 (ribosomal protein S5)
- SFTPB (surfactant protein B)
- SMCO4 (single-pass membrane protein with coiled-coil domains 4)
- SORBS3 (sorbin and SH3 domain containing 3)
- TBC1D4 (TBC1 domain family member 4)
- TCF4 (transcription factor 4)
- TMEM243 (transmembrane protein 243)
- TMSB15A (thymosin beta 15A)
- TPM1 (tropomyosin 1)
- TUBB (tubulin beta class I)
- TYRP1 (tyrosinase related protein 1)
- ZNF22 (zinc finger protein 22)
